Silenced gene: TMEM106C
Species: Homo sapiens
Database: CM4AI KOLF21J CRISPRi Gene Perturbation Atlas, Harmonizome

Up-regulated genes (239):
ADAM12, ADRB1, AJM1, ALOX15B, ALOXE3, AMIGO2, AMPD1, ANGPTL5, ANKRD53, ANXA2R, APOC4, APOL6, ARHGEF16, ASZ1, ATOH1, BIN2, BLNK, BUB1B, C12orf71, C15orf62, C16orf78, C1QL3, C22orf42, C3AR1, C9orf152,
CA6, CABCOCO1, CACNA2D3, CAMSAP1, CAPN13, CCDC178, CCDC70, CCDC85A, CCDC87, CELA1, CELA3A, CENPX, CFAP65, CHIT1, CLCNKA, CLDN22, CLEC3A, CLRN2, CNR2, COL6A5, COXFA4L3, CPA2, CSTA, CTAG1A, DAPL1,
DGKH, DMRTC1, DUSP13B, ESCO1, ETDA, ETV7, EVPLL, EXOC3L1, F2RL2, FAIM2, FAM117A, FAM187B, FAM3D, FAM9B, FATE1, FFAR4, FGF7, FGFBP1, FGGY, FOXA2, FOXD1, GABRG2, GARIN6, GCSAML, GEM,
GIMAP8, GJA3, GNGT2, GOLGA8J, GP1BB, GPR26, GPR61, GRAPL, GRID1, GRIN3A, GRP, GSC, H3C13, HBA2, HDAC8, HES3, HIF3A, HIKESHI, HMGB4, HMGCS1, HRG, IBSP, ICAM2, ICMT, IFITM10,
IGIP, ING3, INHBB, KAT5, KCNA7, KCNJ5, KCNK7, KCNMA1, KIF5C, KISS1, KLHL21, KLK15, KLRF1, LGSN, LMNTD1, LOC124905976, LOC124906892, LRRC71, LRRC74A, LRRC75A, LRRD1, LRTM2, MAGEB16, MAGIX, MAPKBP1,
MASP1, MEIOSIN, MEOX2, MKX, MNX1, MYH15, MYO1A, MYOC, MYOG, NLRC3, NPHS2, NPIPB4, NUP214, NXPH3, NYX, OLIG1, OLIG2, OR4D2, OR51M1, OR52E5, OR9A2, OTP, OTUD6A, OXGR1, P2RX7,
PABPC1L2B, PAIP2B, PCDHB1, PCDHGB5, PCGF1, PLBD2, PLP2, PNLDC1, PNO1, PRKG1, PRR22, PSMD14, PTPN22, PTPRB, PTTG2, RAB11FIP1, RASA4B, RASSF1, RAX, RBM34, RBP4, RRAD, S100B, SACK1A, SBK3,
SCGN, SCN10A, SCN2B, SDR16C5, SELE, SERP2, SERPIND1, SIM2, SKOR2, SLBP, SLC17A6, SLC22A9, SLC25A32, SLC26A3, SLC45A2, SLC6A7, SNX16, SORL1, SPACA9, SPAG8, SPATA31C2, SPATA31G1, SPINK14, SRSF12, SSH2,
STKLD1, SULT2A1, TAF2, TARM1, TAS2R46, TAS2R60, TBC1D28, TCEA3, TCFL5, TDRD6, TEX48, TFAP2A, THBD, THEMIS, THSD1, TLR2, TMEM119, TMEM191B, TMEM200C, TNFRSF1B, TNFRSF9, TPBGL, TPPP2, TRAF6, TRIL,
TRPA1, TTC34, UCP1, USP26, UTS2R, VN1R2, VPS33A, VSIR, WDR87, WT1, ZNF430, ZNF662, ZNF84, ZNF860
